# CPC002 PC3 24H-niguldipine-10.0

Organism: Homo sapiens
Source: Enrichr library LINCS L1000 Chem Pert
Set type: genes differentially expressed after treatment with a drug or compound
Resource: https://clue.io/

Up-regulated or higher (88):
ABCE1, ABL1, ACSF2, ADH5, ANKRD12, AOX1, AP1S1, APOE, ARHGAP28, ARID4B, ASB4, ASRGL1, BATF, BTF3P11, C2CD5, CA12, CACNA1D, CACYBP, CBFA2T2, CBLL1, CCHCR1, CCL17, CCL25, CD81, CDH3,
CDHR1, CEP76, CEP97, CHRDL1, CIZ1, CLASP2, CLCN7, CLTA, COIL, COL1A1, CPA4, CRISP1, CRTC3, CRY2, CYP2R1, CYP2W1, DDX18, DENR, DHRS7, DLGAP1, DLGAP4, DNMT3L, DSG2, ELAVL1, ELP4,
EP400, FAM149B1, FBXO11, FRS2, FSHB, GMNN, GPR12, GRID2, HLF, HUS1, IGFBP1, IL22RA1, INF2, ING1, ITGA4, JUN, KAZN, KCNK5, LOXL1, LRPAP1, MAIP1, NAXD, NEUROG3, NOTCH1, PRKCI,
PSMB5, PTK2B, RAP1GAP, RBM15B, RSU1, SLC27A3, SMC1A, SNCA, STAMBP, TALDO1, TANC2, TRAPPC3, ZNF148

Down-regulated or lower (32):
- ADAM5 (ADAM metallopeptidase domain 5 (pseudogene))
- ADGRB3 (adhesion G protein-coupled receptor B3)
- ARHGEF40 (Rho guanine nucleotide exchange factor 40)
- ARL1 (ARF like GTPase 1)
- ATF7IP (activating transcription factor 7 interacting protein)
- ATP5MJ (ATP synthase membrane subunit j)
- ATP7A (ATPase copper transporting alpha)
- ATP8B4 (ATPase phospholipid transporting 8B4 (putative))
- BMP1 (bone morphogenetic protein 1)
- CAPRIN2 (caprin family member 2)
- CDC14A (cell division cycle 14A)
- CDKL5 (cyclin dependent kinase like 5)
- CFLAR (CASP8 and FADD like apoptosis regulator)
- CNOT4 (CCR4-NOT transcription complex subunit 4)
- CPNE6 (copine 6)
- DAXX (death domain associated protein)
- DDR1 (discoidin domain receptor tyrosine kinase 1)
- EED (embryonic ectoderm development)
- EVA1B (eva-1 homolog B)
- F2R (coagulation factor II thrombin receptor)
- FGF18 (fibroblast growth factor 18)
- FGF2 (fibroblast growth factor 2)
- FGFR2 (fibroblast growth factor receptor 2)
- GFI1B (growth factor independent 1B transcriptional repressor)
- GNRHR (gonadotropin releasing hormone receptor)
- GPX7 (glutathione peroxidase 7)
- GUCY1A2 (guanylate cyclase 1 soluble subunit alpha 2)
- HMGCS1 (3-hydroxy-3-methylglutaryl-CoA synthase 1)
- ITGB5 (integrin subunit beta 5)
- LPGAT1 (lysophosphatidylglycerol acyltransferase 1)
- STAT5B (signal transducer and activator of transcription 5B)
- TNIP1 (TNFAIP3 interacting protein 1)
